Set: Gene Panc1 Treated Rakicidin GSE112058 2
Species: Homo sapiens
Database: Enrichr library RNAseq Automatic GEO Signatures Human
Study: GSE112058
Set type: genes differentially expressed between conditions of a GEO RNA-seq study

Up-regulated or higher (250):
ZSWIM6, CCDC150P1, KLF4, CCN1, EHD1, SH2D5, MAP2K3, PI4K2A, CLCF1, TP53BP2, SPRY2, RAB11FIP1, DUSP5, ARFIP2, IRAK2, SEC24D, TMEM39A, AKAP17A, PPIB, RHOB, SAT1, GCH1, DUSP16, RASGRP3, ZBTB43,
LAMB3, DDR2, LYSMD3, AEN, HLA-E, NFKB2, PPP1R15A, SMURF1, RELB, TNFAIP3, CDK7, OTUD7B, BTG1, DAPK3, NFKBIB, RUBCN, HBP1, DDIT3, OSBP, NCOA7, TBC1D15, CLK1, PER2, G0S2, CCL2,
IRS2, CAMTA2, NFATC2, EMP1, RAB5A, JUND, SH3RF2, TRAF1, ELL, HIVEP2, SOD2, SETX, FOXD1, RLF, SLC39A14, TBC1D22B, DNAJC3, GEM, TMED7-TICAM2, MID1, ZNF292, BIRC3, BCL2A1, IL11, ZSWIM8,
EXT1, PIM3, EIF2AK3, SESN2, GCNA, SYBU, CREB5, GOT1, UBAP1, ADPRHL1, SPRED2, ATF3, PNPLA8, TIPARP, SEC24A, SMURF2, ZNF622, ICAM1, TNFSF9, ZNF335, XBP1, FSTL3, PALM2AKAP2, ATF4, TSPYL2,
NRG1, FOXO3, RRAGC, IER3, CCN2, TUBB2A, SGK1, ZNF674, HDAC9, DNAJB9, KLHL21, RNMT, TBC1D4, CRELD1, RYBP, STX3, PDIA4, RICTOR, EIF1, ASNS, PLEKHF1, NFKB1, TM4SF1, GIPR, ATP6V0A1,
PCID2, UQCC6, WTAP, N4BP3, YPEL5, DNAJB11, ABL2, DUSP1, PPP1R10, LATS2, SOWAHC, OSER1, MAFF, TSC22D2, BCL6, SAMD4A, RASAL2, SELENOS, BCL10, KDM7A, TUBB2B, CPEB4, NEU1, MIMS1, CLIP2,
DGKD, JMJD1C, INHBA, FOSL2, ZBTB10, SPTY2D1, SLC38A2, PPP1R15B, MAFK, CREB3L2, MXD1, SYNE1, TUFT1, ANKRD1, SPAG9, SIRT1, BACH1, CARS1, FNIP1, HSP90B1, SIAH2, ENTPD7, CSRNP1, RNF19B, CXCL8,
NCR3LG1, SLC25A25, ETS1, IL31RA, NFIL3, FLNC, TRIB1, TNFAIP2, CYLD, ERN1, ZNF165, PMAIP1, TES, MANF, MAFG, F3, RASSF1, TRIB3, ZC3H12C, CEBPB, ADNP, CMYA5, SDF2L1, JUN, NR1D2,
NEDD4L, PTPRH, TNFRSF10B, SELENOK, AP5Z1, HYOU1, LIF, KDM6A, CREBRF, ZNF143, SGMS2, HMGCS1, EREG, GADD45A, HERPUD1, ZBTB21, NOCT, SMOX, AHR, RCAN1, RAB30, IL33R, FAM53C, HBEGF, SMCR8,
CEP135, CHAC1, ARID5B, PNRC1, FLCN, BICDL1, LAMC2, CX3CL1, SQSTM1, SNIP1, SACK1G, SEL1L, VPS37B, CRELD2, TRIM5, SDC4, GMPPB, ERRFI1, PELI1, VGF, B3GNT5, DRC9, BPGM, GNPDA1, RRP12

Down-regulated or lower (250):
ABHD10 ABHD6 ADAMTS15 AGGF1 AHSA2P AL589743.1 ALG10B ANGEL2 ANKRD36 ANKRD36B ANKRD36C ANXA2R ARHGAP11A ARHGEF39 ARRDC3 ASPM ATXN7L3B AURKA B4GAT1 BLM BRI3BP BUB1 BUB1B C1orf216 C2orf69
CABYR CAMK2G CCDC14 CCNA2 CCNF CDC7 CDCA2 CDCA3 CDCA7 CDCA7L CDCA8 CDKN2C CENPC CENPE CEP295 CEP97 CILK1 CKAP2 COG8 CPT2 CSTF2T CUTC CXXC5 DBR1 DCAF16
DCLRE1A DEPDC1 DGAT2 DHFR2 DIXDC1 DLGAP5 DNAAF10 DPY19L2 DPY19L2P1 DPY19L2P2 DYRK2 EEF2K EID2B EME1 ENOSF1 ENTPD1 EPB41L4B ERCC6L ERI2 ETAA1 EXOSC2 FAABTP FAM111A FAM111B FAM13A
FAM156A FAN1 FANCF FBXO5 FIGNL1 FITM2 FSAF1 GALNT4 GEMIN6 GEN1 GINS1 GPX8 GTF2IP1 HJURP HMMR HPS6 HYLS1 ICE2 ID1 IER5L IFIT5 ITPR1 JRK JRKL KAT14
KBTBD6 KIAA1586 KIF11 KIF15 KIF20A KIF23 KIF2C KIFC1 KLHL14 KNL1 KNOP1 KNSTRN LMNB1 LPCAT1 LRIG3 LRRC8D MANEA MAT2A MBD4 MBLAC2 MCM10 MED7 MRPL35 MSH6 MSL3B
MTERF1 MTERF4 MTNAP1 MTRES1 NDC80 NEIL3 NEU3 NSD1 NSUN5P1 NUDT12 P3H4 PAGR1 PALB2 PANK1 PARP9 PCDH18 PDE3B PDGFB PIF1 PIK3R1 PLCXD1 PMS2 POLD3 POLQ POLR1HASP
PPFIA4 PRAME PRMT6 PRTG PSRC1 PTGR3 RBL1 RBM12B RESF1 RHOU RHPN2 RIN2 RP11-313J2.1 RPS12P26 RTL10 SAC3D1 SACK1D SAMD9 SASS6 SKIDA1 SKP2 SLF2 SMAD6 SNAPC3 SOX4
SPC24 SRD5A1 ST3GAL2 STAG3L3 SYNJ2BP TBC1D14 TCAF1 TCEAL1 TCEANC2 TFB1M TGOLN2 TICRR TLE3 TMEM223 TOP2A TRAF5 TRIB2 TRIM59 TRIM6 TRIM66 TTC14 TTI1 TUBGCP5 TYW2 UMPS
UNC119 VANGL1 VWDE XRCC2 XYLT2 ZBTB33 ZBTB37 ZFP14 ZFP30 ZFP62 ZKSCAN8 ZMYM1 ZMYND8 ZNF100 ZNF101 ZNF107 ZNF112 ZNF181 ZNF234 ZNF239 ZNF248 ZNF260 ZNF273 ZNF280D ZNF30
ZNF302 ZNF33A ZNF33B ZNF397 ZNF514 ZNF546 ZNF573 ZNF589 ZNF595 ZNF606 ZNF607 ZNF627 ZNF675 ZNF680 ZNF718 ZNF724 ZNF736 ZNF737 ZNF738 ZNF772 ZNF780A ZNF780B ZNF788P ZNF826P ZNF860
